Organism: Homo sapiens
Source: Harmonizome dataset CMAP Signatures of Differentially Expressed Genes for Small Molecules
Set type: small molecule perturbation
Association: gene-small molecule associations by differential expression of gene following small molecule perturbation
Measurement: gene expression by microarray

Increased expression (98):
PRR7 AP1B1 FOXA1 CDK20 TPMT APOE SLCO3A1 THBS3 COL4A2 NLE1 GIT1 NR0B1 CTTN MAP3K1 ZNF710 CCDC106 CYLD ADGRG2 ELP1 CSF3R PDLIM2 TCF7 TJAP1 CAPN15 FBXO41
F12 CORT ARID1A SAYSD1 ZNF609 DCAF15 LPCAT3 HPS4 RHOD PLCG1 TNK2 PLCD1 APOC1 IL5RA LCMT2 ZNF695 DHODH ADORA1 BCR STX1A BMP6 CLCN4 CEP164 MTA1 LRP6
CDKL1 CLUH LRRK1 PATZ1 RFNG NAGPA FBRS UCN NTSR1 TRIM29 ALDH2 PDLIM7 GATM ST3GAL4 FDX1 RASGRP2 ENTPD7 OMG ZNF428 CCDC85B CCDC57 FBXL6 INPP5D FCAR MAP2K7
FASTKD4 MR1 RPS6KA4 USE1 RPL18 SLC15A3 CD47 PLA2G7 ANGPTL2 LOC399491 SMAD3 MYOZ3 DHDDS HLCS SFI1 UNC13B SUPT6H RHBDF2 CIZ1 USP20 LHX2 RNF40 MLH3

Decreased expression (99):
- A2M (alpha-2-macroglobulin)
- ABCB4 (ATP binding cassette subfamily B member 4)
- ACP3 (acid phosphatase 3)
- ALS2CL (ALS2 C-terminal like)
- ANKRD13C-DT (ANKRD13C divergent transcript)
- APH1B (aph-1B gamma-secretase subunit)
- APOL6 (apolipoprotein L6)
- APPL2 (adaptor protein, phosphotyrosine interacting with PH domain and leucine zipper 2)
- ARHGAP10 (Rho GTPase activating protein 10)
- ARHGEF10L (Rho guanine nucleotide exchange factor 10 like)
- ASCC1 (activating signal cointegrator 1 complex subunit 1)
- BAK1 (BCL2 antagonist/killer 1)
- BHLHE41 (basic helix-loop-helix family member e41)
- C5AR1 (complement C5a receptor 1)
- CCNT1 (cyclin T1)
- CDCP1 (CUB domain containing protein 1)
- CES3 (carboxylesterase 3)
- CFP (complement factor properdin)
- CHRNB1 (cholinergic receptor nicotinic beta 1 subunit)
- CIC (capicua transcriptional repressor)
- CLGN (calmegin)
- COL9A2 (collagen type IX alpha 2 chain)
- CRELD1 (CRELD disulfide isomerase 1)
- CRYBB2P1 (crystallin beta B2 pseudogene 1)
- CYP17A1 (cytochrome P450 family 17 subfamily A member 1)
- DCAF17 (DDB1 and CUL4 associated factor 17)
- DGKG (diacylglycerol kinase gamma)
- DHRS3 (dehydrogenase/reductase 3)
- FAAP24 (FA core complex associated protein 24)
- FBXL7 (F-box and leucine rich repeat protein 7)
- FBXO31 (F-box protein 31)
- FCGR1A (Fc gamma receptor Ia)
- GDAP1 (ganglioside induced differentiation associated protein 1)
- GDPD3 (glycerophosphodiester phosphodiesterase domain containing 3)
- GEM (GTP binding protein overexpressed in skeletal muscle)
- GK3 (glycerol kinase 3)
- GLTP (glycolipid transfer protein)
- GPR22 (G protein-coupled receptor 22)
- GPR27 (G protein-coupled receptor 27)
- H2AC14 (H2A clustered histone 14)
- H2AC8 (H2A clustered histone 8)
- H2BC10 (H2B clustered histone 10)
- IDI2-AS1 (IDI2 antisense RNA 1)
- IFIT3 (interferon induced protein with tetratricopeptide repeats 3)
- ITGAX (integrin subunit alpha X)
- KLHL21 (kelch like family member 21)
- KLRG1 (killer cell lectin like receptor G1)
- LNPEP (leucyl and cystinyl aminopeptidase)
- LZTS3 (leucine zipper tumor suppressor family member 3)
- MAPK3 (mitogen-activated protein kinase 3)
- MBTPS2 (membrane bound transcription factor peptidase, site 2)
- METTL16 (methyltransferase 16, RNA N6-adenosine)
- MILR1 (mast cell immunoglobulin like receptor 1)
- MRPL44 (mitochondrial ribosomal protein L44)
- MTCP1 (mature T cell proliferation 1)
- NCS1 (neuronal calcium sensor 1)
- NINJ2 (ninjurin 2)
- NPFFR1 (neuropeptide FF receptor 1)
- OCEL1 (occludin/ELL domain containing 1)
- PLS1 (plastin 1)
- PMFBP1 (polyamine modulated factor 1 binding protein 1)
- POM121 (POM121 transmembrane nucleoporin)
- PRR14L (proline rich 14 like)
- QPCT (glutaminyl-peptide cyclotransferase)
- RAB8B (RAB8B, member RAS oncogene family)
- RCBTB2 (RCC1 and BTB domain containing protein 2)
- RELB (RELB proto-oncogene, NF-kB subunit)
- RETN (resistin)
- RGP1 (RGP1 partner of RAB6A GEF complex)
- RNASEL (ribonuclease L)
- RUSC2 (RUN and SH3 domain containing 2)
- SERPINE2 (serpin family E member 2)
- SERTAD3 (SERTA domain containing 3)
- SIGLEC15 (sialic acid binding Ig like lectin 15)
- SLC25A23 (solute carrier family 25 member 23)
- SLC2A6 (solute carrier family 2 member 6)
- SLC7A2 (solute carrier family 7 member 2)
- STEEP1 (STING1 ER exit protein 1)
- TCTN2 (tectonic family member 2)
- TGFBR1 (transforming growth factor beta receptor 1)
- TGFBRAP1 (transforming growth factor beta receptor associated protein 1)
- TLR6 (toll like receptor 6)
- TLR8 (toll like receptor 8)
- TMEM140 (transmembrane protein 140)
- TMEM53 (transmembrane protein 53)
- TRAF1 (TNF receptor associated factor 1)
- TRANK1 (tetratricopeptide repeat and ankyrin repeat containing 1)
- TRIP10 (thyroid hormone receptor interactor 10)
- TTLL1 (TTL family tubulin polyglutamylase complex subunit L1)
- TWSG1 (twisted gastrulation BMP signaling modulator 1)
- ULBP2 (UL16 binding protein 2)
- USP18 (ubiquitin specific peptidase 18)
- ZC3H3 (zinc finger CCCH-type containing 3)
- ZKSCAN8 (zinc finger with KRAB and SCAN domains 8)
- ZNF253 (zinc finger protein 253)
- ZNF329 (zinc finger protein 329)
- ZNF480 (zinc finger protein 480)
- ZNF552 (zinc finger protein 552)
- ZNF93 (zinc finger protein 93)

Set: loracarbef-2970
